# CPC008 A375 6H-BRD-K98676510-10.0

Organism: Homo sapiens
Source: Enrichr library LINCS L1000 Chem Pert
Set type: genes differentially expressed after treatment with a drug or compound
Resource: https://clue.io/

Up-regulated or higher (87):
- ADAR (adenosine deaminase RNA specific)
- AHCYL2 (adenosylhomocysteinase like 2)
- AKAP13 (A-kinase anchoring protein 13)
- AKR1C3 (aldo-keto reductase family 1 member C3)
- ALAS1 (5'-aminolevulinate synthase 1)
- ALDH9A1 (aldehyde dehydrogenase 9 family member A1)
- ALDOA (aldolase, fructose-bisphosphate A)
- APBA1 (amyloid beta precursor protein binding family A member 1)
- APBB2 (amyloid beta precursor protein binding family B member 2)
- APOE (apolipoprotein E)
- ARHGAP29 (Rho GTPase activating protein 29)
- ARL4C (ARF like GTPase 4C)
- ATP6V1D (ATPase H+ transporting V1 subunit D)
- AURKA (aurora kinase A)
- BTBD7 (BTB domain containing 7)
- BTF3P11 (basic transcription factor 3 pseudogene 11)
- C10orf95 (chromosome 10 open reading frame 95)
- C14orf93 (chromosome 14 open reading frame 93)
- C6orf62 (chromosome 6 open reading frame 62)
- CALCRL (calcitonin receptor like receptor)
- CASQ1 (calsequestrin 1)
- CCDC144A (coiled-coil domain containing 144A)
- CCDC86 (coiled-coil domain containing 86)
- CCL18 (C-C motif chemokine ligand 18)
- CCNA2 (cyclin A2)
- CD33 (CD33 molecule)
- CENPN (centromere protein N)
- CGREF1 (cell growth regulator with EF-hand domain 1)
- CLEC1B (C-type lectin domain family 1 member B)
- COLGALT2 (collagen beta(1-O)galactosyltransferase 2)
- COPS8 (COP9 signalosome subunit 8)
- CORO1A (coronin 1A)
- CREBL2 (cAMP responsive element binding protein like 2)
- DDX52 (DExD-box helicase 52)
- DHRS12 (dehydrogenase/reductase 12)
- DICER1 (dicer 1, ribonuclease III)
- DLEC1 (DLEC1 cilia and flagella associated protein)
- DMTN (dematin actin binding protein)
- DNAH3 (dynein axonemal heavy chain 3)
- DNASE1L3 (deoxyribonuclease 1L3)
- DRD1 (dopamine receptor D1)
- DST (dystonin)
- DUSP22 (dual specificity phosphatase 22)
- EPOR (erythropoietin receptor)
- EPS8 (EGFR pathway substrate 8, signaling adaptor)
- ESRRA (estrogen related receptor alpha)
- GFPT1 (glutamine--fructose-6-phosphate transaminase 1)
- GNAI2 (G protein subunit alpha i2)
- GNAI3 (G protein subunit alpha i3)
- GNAQ (G protein subunit alpha q)
- GNAS (GNAS complex locus)
- HADHA (hydroxyacyl-CoA dehydrogenase trifunctional multienzyme complex subunit alpha)
- HSPH1 (heat shock protein family H (Hsp110) member 1)
- IGHM (immunoglobulin heavy constant mu)
- IL16 (interleukin 16)
- ITGB3 (integrin subunit beta 3)
- KAT7 (lysine acetyltransferase 7)
- KAZN (kazrin, periplakin interacting protein)
- KHDRBS3 (KH RNA binding domain containing, signal transduction associated 3)
- LAMA3 (laminin subunit alpha 3)
- LEPR (leptin receptor)
- LHX1 (LIM homeobox 1)
- MAPK9 (mitogen-activated protein kinase 9)
- MELK (maternal embryonic leucine zipper kinase)
- MLLT11 (MLLT11 transcription factor 7 cofactor)
- NPBWR2 (neuropeptides B and W receptor 2)
- NPM1 (nucleophosmin 1)
- NR2F6 (nuclear receptor subfamily 2 group F member 6)
- NR3C1 (nuclear receptor subfamily 3 group C member 1)
- PIN1P1 (peptidylprolyl cis/trans isomerase, NIMA-interacting 1 pseudogene 1)
- PLS1 (plastin 1)
- PMP22 (peripheral myelin protein 22)
- PMPCA (peptidase, mitochondrial processing subunit alpha)
- PNLIPRP2 (pancreatic lipase related protein 2 (gene/pseudogene))
- PRY (PTPN13 like Y-linked)
- PXMP2 (peroxisomal membrane protein 2)
- RARB (retinoic acid receptor beta)
- RETREG2 (reticulophagy regulator family member 2)
- SDHAF3 (succinate dehydrogenase complex assembly factor 3)
- SKIC2 (SKI2 subunit of superkiller complex)
- ST3GAL6 (ST3 beta-galactoside alpha-2,3-sialyltransferase 6)
- STIMATE (STIM activating enhancer)
- TAF7L (TATA-box binding protein associated factor 7 like)
- TRIM2 (tripartite motif containing 2)
- USP22 (ubiquitin specific peptidase 22)
- ZNF586 (zinc finger protein 586)
- ZNF593 (zinc finger protein 593)

Down-regulated or lower (40):
- ADSL (adenylosuccinate lyase)
- AGER (advanced glycosylation end-product specific receptor)
- ALX3 (ALX homeobox 3)
- ARHGAP25 (Rho GTPase activating protein 25)
- ASGR1 (asialoglycoprotein receptor 1)
- BAHCC1 (BAH domain and coiled-coil containing 1)
- BFSP1 (beaded filament structural protein 1)
- CDH3 (cadherin 3)
- CDV3 (CDV3 homolog)
- CISD1 (CDGSH iron sulfur domain 1)
- CYP2A7P1 (cytochrome P450 family 2 subfamily A member 7 pseudogene 1)
- DDX3X (DEAD-box helicase 3 X-linked)
- DMAC2L (distal membrane arm assembly component 2 like)
- DTNA (dystrobrevin alpha)
- EIF3M (eukaryotic translation initiation factor 3 subunit M)
- EPHA2 (EPH receptor A2)
- FHL2 (four and a half LIM domains 2)
- GUF1 (GTP binding elongation factor GUF1)
- H3C8 (H3 clustered histone 8)
- HAVCR1 (hepatitis A virus cellular receptor 1)
- HLA-DMA (major histocompatibility complex, class II, DM alpha)
- HRC (histidine rich calcium binding protein)
- ITGA5 (integrin subunit alpha 5)
- ITGA6 (integrin subunit alpha 6)
- JMJD6 (jumonji domain containing 6, arginine demethylase and lysine hydroxylase)
- JPT2 (Jupiter microtubule associated homolog 2)
- LINC01565 (long independently transcribed non-coding RNA 1565)
- LYRM1 (LYR motif containing 1)
- MPP3 (MAGUK p55 scaffold protein 3)
- PCM1 (pericentriolar material 1)
- PTPN1 (protein tyrosine phosphatase non-receptor type 1)
- PTPRK (protein tyrosine phosphatase receptor type K)
- QTGAL (queuosine-tRNA galactosyltransferase)
- RAD50 (RAD50 double strand break repair protein)
- RUVBL1 (RuvB like AAA ATPase 1)
- TBC1D1 (TBC1 domain family member 1)
- TIMP3 (TIMP metallopeptidase inhibitor 3)
- TUBB6 (tubulin beta 6 class V)
- VPS72 (vacuolar protein sorting 72 homolog)
- WDR83OS (WD repeat domain 83 opposite strand)
